JAK3 knockdown 96h HT29
Homo sapiens, Enrichr library L1000 Kinase and GPCR Perturbations

Set type: genes differentially expressed after knockdown, knockout, mutation or overexpression of the named gene
Resource: https://clue.io/

Up-regulated or higher (300):
ID2B, BRD7P3, DEFB126, RPS13, PRICKLE3, PRPH2, SLC19A4P, ART3, TRPC7, CFAP74, AFF2, MGC2889, MTMR8, ACSL6, GARRE1, IQSEC2, OR6A2, SLC35F5, CTAGE1, FAM224A, H2BC13, CHRNA10, BRAP, LINC03124, SUPT7L,
KCNC1, SNRNP27, PDC, GHR, KIAA0087, SYN2, KIAA0509, KLHL35, PLD2, OPRL1, TMEM39A, GUCA1A, KLF12, GABRQ, MSI1, ACRV1, LARGE1, DLGAP1, CD84, RGS7, HECW1, GRM7, NECAB2, TMEM156, GPR173,
INPP1, C2CD2, ELOA2, ANGEL2, GOSR1, KRT36, HRH4, SPDEF, RELB, CAMK2A, NEU2, LOC100287483, RFPL1S, TIAM2, OR1A1, BMP3, SYN3, MYH4, CYP2A7P1, SMNDC1, DRD3, RNF185, CSF2RA, QTRT2, KMT2D,
HLA-DRB4, CLDN14, KIT, GPR37L1, HES2, UBQLN3, P2RX3, HFE, ACTG1, RPL7A, PPP4R4, PRPS1L1, CEACAM3, LINC00588, GSTZ1, SIGLEC8, PAPOLB, TULP2, PKDREJ, CPNE6, EMX1, MAS1, CRYBA4, TAS2R13, MAPK4,
OR2J2, LDLR, TIMM17A, TEX14, FSTL4, TAF7L, RNF32, SHOX, RPS15, TLL2, LLPH, SPATA1, KCNJ9, LINC00837, GP5, NECTIN1, ZNF391, HGFAC, LOC730227, RS1, ZIC4, GML, SLC2A11, MS4A5, PLA2G2E,
SLC6A13, LGSN, RIF1, PHF24, FAM13C, NRP2, GRK4, PRRG3, MAPK8IP3, OR7C1, SEMA7A, GPR75, HTR7, CCIN, CD300C, MRPL58, ATXN3L, CINP, CCT6B, SLC25A31, SDK2, DOC2A, MRTFA, KRT38, GAD2,
CBLB, LOC100131532, ADAM3A, OR1F2P, METTL2B, DDX42, FOXD2, CDH9, ZNF3, HNRNPA3P1, LOC57399, STK10, BRF1, TAS2R3, RPLP1, SDHB, TPT1, GPR135, KCNB2, DOCK5, BTN2A2, INSL6, MEPE, H2AC4, CYP2C19,
NGDN, DYM, TCP11, RPL32, ERICH1, PACC1, GSG1, NEUROD2, FBXO24, NPFFR1, DHRS7, AURKA, PAX7, RPS3A, PCDHGA9, LDHAL6B, RGS12, PDZD7, CYRIB, RBMXL2, SARDH, NYX, MTNR1A, P2RX2, ADAM19,
PRKAA2, ADCY8, LOC440792, CHRD, AGGF1, ADAM5, ZNF550, KCNA2, OPRD1, RPL39L, ASMTL-AS1, GGCX, SPACA1, TM2D1, IZUMO4, MCF2, ABCC9, PAPOLG, YIPF4, FOXE3, ZBTB7C, OR7A10, ZBTB44, S1PR2, EXOC6B,
LPAL2, TACR1, RRH, LOC100507164, ONECUT1, SCN10A, RPL23A, TNNI3K, TCL6, TOX4, HPCAL4, DGCR5, SMIM2, SLC49A3, QPCTL, GOLT1B, SOX30, NPHP1, PPIAL4A, MAMLD1, MGAT5, PCSK6, CNKSR2, DLGAP2, LOC647070,
AVPR1A, NUDT7, HMGCR, UBE2D2, ATP2B3, PCYT1B, GAPDH, FXYD7, PIN1P1, SNCB, DMP1, CT55, KIF5A, IBA57, CYP2U1, GJA9, RXFP3, KRTAP5-9, KCND1, SLC24A1, SPINT3, LINC01565, MNAT1, APAF1, FLJ20712,
CEP41, ACTL7B, RPS29, NSUN7, C22orf31, SLC5A4, KLHL18, RPL19, URB1, SSTR4, RPL27, CCT8L2, CDH8, PGK2, GUCY1B2, FKBP14, HIC1, CHRNB3, TNFRSF4, SNAP25, PTPRJ, GUCY1A2, TPI1, JAK3, ANKS1B

Down-regulated or lower (300):
AAAS, ABCC2, ABCD2, ACSM1, ADAM22, AKAP8L, ALG12, ALMS1, AMELY, ANKMY1, APBB1, ARHGAP1, ARHGAP28, ARHGEF26, ASCC2, ASIC1, ASIC4, ATP8B2, AVPR2, AZGP1P1, BAZ2A, BCL2, BIN2, BIRC5, BORCS8,
BRD7, C22orf46P, C2CD5, CABP2, CACNA2D1, CAT, CC2D2B, CCDC106, CCDC28B, CCHCR1, CCNA2, CDK5R1, CEBPB, CENPM, CEP104, CEP162, CEP43, CHAF1A, CLK2, CNGB1, CNGB3, CNNM3, CNOT4, CNTN5, COG7,
CSHL1, CSTF2, CYP1A2, DCAF16, DCAKD, DCLRE1B, DDX28, DHX34, DNAAF1, DNAH9, DRAP1, DRC3, ECE2, ECSIT, EHMT2, EIF3A, EIF4G2, ELAC2, EPCIP, EPHA5, ERBB2, ERMAP, ETV3, EXOSC10, EXTL1,
FAM114A2, FAM120C, FAM182B, FAM193B, FAM66D, FBXW4, FLT4, FSHB, FZD7, GAGE1, GCN1, GH2, GHRHR, GMEB2, GNL1, GOLGA6A, GPHN, GRN, GTF2A1, H2AC15, H2AX, HAP1, HARS1, HAUS7, HDAC6,
HEATR6, HMG20B, HMGB1, HNRNPDL, HNRNPH1, HSPA8, HTR7P1, HUWE1, HYDIN, ICMT, IFRD2, IKZF2, IL22RA1, IL5RA, INTS1, IQCK, IRF3, IST1, ITGB1BP1, JPH2, KCNH1, KCNK10, KIF2C, KLHL29, KNOP1,
KPTN, KRT32, KSR1, LGALS4, LMTK2, LOC100129648, LOC100130331, LOC100287590, LOC100294145, LOC157562, LOC400084, LOC92249, MATR3, MBNL1, MBOAT7, MCM3AP-AS1, MCPH1, MED12, MIR600HG, MKRN7P, MLEC, MUTYH, MYC, MYH15, NADK,
NCAM2, NCOA2, NELFA, NFIX, NHLRC2, NKX6-1, NOL10, NOP56, NPHP4, NPY2R, NR2C2, NR2F6, NR4A3, NRG2, NRIP1, NSD1, NSMCE4A, NUP205, OCLM, ODZ3, OR52A1, OR7E24, OTUD7B, P3H3, PA2G4,
PAOX, PASK, PAX3, PCBD1, PCK2, PCNA, PDE11A, PDGFB, PGRMC1, PIDD1, PLEKHA6, PLEKHA8P1, PLEKHS1, PMS2P4, POFUT2, POLG, POU3F2, POU3F4, PPIA, PPP2R2D, PPP5C, PPY2P, PRKD2, PRPF31, PRR3,
PSIP1, PTCD1, PTGES3, PURA, RABEP1, RAC3, RAD51, RAD54L, RAP1GAP, RAX, RBBP9, RECQL5, RER1, RFXAP, RPA1, RPL10, RPN1, RPUSD2, RREB1, RRM1, RRP8, SACK1E, SAFB, SCIN, SCNN1B,
SF3B3, SGF29, SLC30A4, SLC6A2, SLC9A2, SLCO5A1, SMARCAL1, SMARCC2, SNRNP70, SOAT2, SPAG11A, SPAG8, SPATA6L, SPEF1, SPIDR, SPN, SRRT, SSTR1, SSX7, STK4, SUV39H2, TAF6L, TAFAZZIN, TBL1Y, TBR1,
TBX1, TBX6, TCERG1, TCF20, TCOF1, TCP10L, TCP10L3, TDRD3, TFDP3, THRA, TIAL1, TIMELESS, TMEM160, TMEM238L, TNK2, TNRC6B, TOE1, TOMM70, TP53AIP1, TRAP1, TRAPPC9, TRPA1, TRPC4AP, TSHB, TTC13,
TTLL1, TUBD1, UBAP2L, UBTF, USP34, VN1R1, VPS45, WDR55, WDR59, WDR74, WNT8B, WRAP73, WRNIP1, WWP1, YME1L1, ZBTB14, ZC3H7B, ZMYND8, ZNF219, ZNF23, ZNF493, ZNF688, ZNF821, ZSCAN12, ZXDB
